Gene list: Dimethyl fumarate_HEC-1-A
Species: Homo sapiens
Database: Harmonizome dataset Tahoe Therapeutics Tahoe 100M Perturbation Atlas
Description: Dimethyl fumarate perturbation in HEC-1-A cell line (Tahoe Therapeutics)
Set type: drug perturbation
Association: gene-drug perturbation associations by differential expression of gene following drug perturbation
Measurement: gene expression by RNA-seq

Increased expression (100):
APP, MYH9, ZNF292, FTH1, ITPR3, EEF2, RNF145, ANKRD10, HELZ, GAPDH, MATR3, SBF2, PABPC1, MIDEAS, SNX9, SMAD3, RPL3, SRRM2, AFDN, GOLGA4, WAC, FHIP1A, ANKRD28, B2M, ACTR3,
NRIP1, KMT2C, ZNF148, TNFRSF10B, CCNL1, RLF, OGA, NCKAP1, KDM6A, TBL1XR1, APLP2, RPL13A, POLR2A, PTBP2, UGCG, ICAM1, ITGB8, ARID2, KPNA4, DHX15, BHLHE40, HSPA8, FLNA, SLMAP, KDM3A,
PPP2R2A, NDFIP1, ANP32B, DNM2, SFTPA2, ZC3HAV1, AP3S1, SINHCAF, KMT2E, WDFY3, SDC4, CDC42BPB, CCNT2, SETD2, PUM2, CAMTA1, EEF1A1, YTHDC1, NR1D2, TNIP1, CD46, IGF2BP2, DHX9, EGLN1, SETD5,
SFXN1, NEK7, MAP3K1, WDR45B, PRRC2A, SREBF2, LOC112694756, CNBP, FOSL1, MIER1, ARHGAP26, CSDE1, ENO1, MIS18BP1, YWHAG, VEZT, SNRNP200, UBE2E1, H1-0, ADAM9, USP3, NUP54, CSNK1D, PGK1, DHRS3

Decreased expression (100):
- ASPH (aspartate beta-hydroxylase)
- TMSB10 (thymosin beta 10)
- HSPA5 (heat shock protein family A (Hsp70) member 5)
- MT2A (metallothionein 2A)
- HMGA2 (high mobility group AT-hook 2)
- RAD51B (RAD51 paralog B)
- IMMP2L (inner mitochondrial membrane peptidase subunit 2)
- AGAP1 (ArfGAP with GTPase domain, ankyrin repeat and PH domain 1)
- AHNAK (AHNAK nucleoprotein)
- FHIT (fragile histidine triad diadenosine triphosphatase)
- ALCAM (activated leukocyte cell adhesion molecule)
- HSP90AA1 (heat shock protein 90 alpha family class A member 1)
- LAMA4 (laminin subunit alpha 4)
- DLC1 (DLC1 Rho GTPase activating protein)
- NDRG1 (N-myc downstream regulated 1)
- EGFR (epidermal growth factor receptor)
- RBMS3 (RNA binding motif single stranded interacting protein 3)
- CD44 (CD44 molecule (IN blood group))
- BRIP1 (BRCA1 interacting DNA helicase 1)
- PRELID2 (PRELI domain containing 2)
- SIPA1L3 (signal induced proliferation associated 1 like 3)
- TBC1D22A (TBC1 domain family member 22A)
- LAMC2 (laminin subunit gamma 2)
- DIAPH3 (diaphanous related formin 3)
- BICD1 (BICD cargo adaptor 1)
- PSD3 (pleckstrin and Sec7 domain containing 3)
- INTS6 (integrator complex subunit 6)
- WWOX (WW domain containing oxidoreductase)
- ITGA6 (integrin subunit alpha 6)
- RPL35A (ribosomal protein L35a)
- HNRNPA2B1 (heterogeneous nuclear ribonucleoprotein A2/B1)
- IGFBP3 (insulin like growth factor binding protein 3)
- TPM4 (tropomyosin 4)
- ATG7 (autophagy related 7)
- EXOC4 (exocyst complex component 4)
- SPATA13 (spermatogenesis associated 13)
- SHANK2 (SH3 and multiple ankyrin repeat domains 2)
- HSP90B1 (heat shock protein 90 beta family member 1)
- EHBP1 (EH domain binding protein 1)
- PHLDB2 (pleckstrin homology like domain family B member 2)
- PCED1B (PC-esterase domain containing 1B)
- CCND1 (cyclin D1)
- ZBTB20 (zinc finger and BTB domain containing 20)
- FNDC3B (fibronectin type III domain containing 3B)
- IARS1 (isoleucyl-tRNA synthetase 1)
- ZFP36L1 (ZFP36 like 1 zinc finger CCCH-type)
- ZRANB3 (zinc finger RANBP2-type containing 3)
- CHST15 (carbohydrate sulfotransferase 15)
- PTPRK (protein tyrosine phosphatase receptor type K)
- AEBP2 (AE binding protein 2)
- SH3TC2 (SH3 domain and tetratricopeptide repeats 2)
- PCSK5 (proprotein convertase subtilisin/kexin type 5)
- SMYD3 (SET and MYND domain containing 3)
- ZSWIM6 (zinc finger SWIM-type containing 6)
- DOCK1 (dedicator of cytokinesis 1)
- ATXN1 (ataxin 1)
- S100A10 (S100 calcium binding protein A10)
- SH3KBP1 (SH3 domain containing kinase binding protein 1)
- UACA (uveal autoantigen with coiled-coil domains and ankyrin repeats)
- MAML2 (mastermind like transcriptional coactivator 2)
- SPDYA (speedy/RINGO cell cycle regulator family member A)
- MYOF (myoferlin)
- ANKRD11 (ankyrin repeat domain 11)
- DENND1A (DENN domain containing 1A)
- RFC3 (replication factor C subunit 3)
- TAS2R14 (taste 2 receptor member 14)
- DIAPH2 (diaphanous related formin 2)
- HERC4 (HECT and RLD domain containing E3 ubiquitin protein ligase 4)
- DHRSX (dehydrogenase/reductase X-linked)
- TTC3 (tetratricopeptide repeat domain 3)
- RHEX (regulator of hemoglobinization and erythroid cell expansion)
- TBC1D8 (TBC1 domain family member 8)
- PTMA (prothymosin alpha)
- BPTF (bromodomain PHD finger transcription factor)
- LAMC1 (laminin subunit gamma 1)
- NT5E (5'-nucleotidase ecto)
- UBASH3B (ubiquitin associated and SH3 domain containing B)
- TEAD1 (TEA domain transcription factor 1)
- CDK13 (cyclin dependent kinase 13)
- PDIA5 (protein disulfide isomerase family A member 5)
- ADAM32 (ADAM metallopeptidase domain 32)
- LRBA (LPS responsive beige-like anchor protein)
- SVIL (supervillin)
- KRT86 (keratin 86)
- ABR (ABR activator of RhoGEF and GTPase)
- DSCAML1 (DS cell adhesion molecule like 1)
- ZFHX3 (zinc finger homeobox 3)
- CCDC138 (coiled-coil domain containing 138)
- ARHGEF10 (Rho guanine nucleotide exchange factor 10)
- ANK2 (ankyrin 2)
- LIMCH1 (LIM and calponin homology domains 1)
- MTHFD1L (methylenetetrahydrofolate dehydrogenase (NADP+ dependent) 1 like)
- UBAP2 (ubiquitin associated protein 2)
- HMGB1 (high mobility group box 1)
- GNB1 (G protein subunit beta 1)
- NAALADL2 (N-acetylated alpha-linked acidic dipeptidase like 2)
- MYO1E (myosin IE)
- PCNX4 (pecanex 4)
- LINGO2 (leucine rich repeat and Ig domain containing 2)
- LARP1B (La ribonucleoprotein 1B)
